Gene set: LJP006 MCF7 24H-HG-5-88-01-1.11
Species: Homo sapiens
Database: Enrichr library LINCS L1000 Chem Pert
Set type: genes differentially expressed after treatment with a drug or compound
Resource: https://clue.io/

Up-regulated or higher (71):
ACKR3 ALDH2 ANK3 ANKRD36B ANXA4 BTG1 C2CD2 CAMK2N1 CCNG2 CD24 CD44 CEACAM6 CYP4B1 DDX17 DDX3Y DHRS2 DUSP1 EGR1 EIF1AY ERBB3 ERBB4 FBN2 FOS FOXO4 GATAD1
GRB10 GSTM3 H2AC6 H2BC5 HBP1 HNRNPD KDM5D LIMCH1 MINDY1 MXI1 MYLIP MYO5C NOP53 NUPR1 ORAI3 PAN2 PDGFD PIK3IP1 PILRB PNRC1 POLR1D PTPRO RBM47 REPIN1 RFX5
RPS4Y1 SAT1 SCNN1A SCPEP1 SCUBE2 SELENOP SH3BGRL SORL1 SOX4 SPARC SPATA20 TBC1D9 TBC1D9B TBX3 TIMP3 TMT1A TSPAN31 TXNIP VTCN1 WDR45 YPEL5

Down-regulated or lower (46):
ACAT2, ACTG2, ASRGL1, CA2, CCNE2, CD200, CD36, CDC25A, CDC6, CLIC5, CRABP1, CXCL2, CYP1B1, DHCR7, DPP4, EBP, FABP5, FAS, FCER1A, FEN1, FLG, GINS2, LAGE3, MCM4, MCOLN1,
MELK, MYBL2, NELL2, ODC1, PGC, POLE2, PSMD11, PTP4A1, RFC3, RGS2, RGS4, RRM1, SCEL, SERPINA1, SLC39A8, TMSB15A, TUBB2A, TUBB3, TUBB4B, TUBB6, TUBG1
